# CPC004 PC3 6H-sib 1893-10.0

Organism: Homo sapiens
Source: Enrichr library LINCS L1000 Chem Pert
Set type: genes differentially expressed after treatment with a drug or compound
Resource: https://clue.io/

Up-regulated or higher (15):
- RPL18 (ribosomal protein L18)
- TGM2 (transglutaminase 2)
- PTPN21 (protein tyrosine phosphatase non-receptor type 21)
- PLXNA1 (plexin A1)
- GABBR2 (gamma-aminobutyric acid type B receptor subunit 2)
- CEBPD (CCAAT enhancer binding protein delta)
- ISL1 (ISL LIM homeobox 1)
- LILRB3 (leukocyte immunoglobulin like receptor B3)
- NFX1 (nuclear transcription factor, X-box binding 1)
- GM2A (ganglioside GM2 activator)
- DDX17 (DEAD-box helicase 17)
- NRP1 (neuropilin 1)
- ADCK2 (aarF domain containing kinase 2)
- TM9SF1 (transmembrane 9 superfamily member 1)
- FUBP1 (far upstream element binding protein 1)

Down-regulated or lower (19):
ANKRA2, ASB4, ATF1, AURKA, BECN1, CACYBP, CCHCR1, CDT1, CEP76, CHN2, DUSP6, FASTKD5, GATA2, HDGFL3, HNRNPH3, IFT81, OXA1L, RFX5, SH3BP5
